PPP1R15B
Homo sapiens, CM4AI KOLF21J CRISPRi Gene Perturbation Atlas, Harmonizome

Up-regulated genes (265):
CHAMP1, OR10A2, CEBPA, C2CD4C, TTLL2, FRK, H3C13, SMIM22, EEF1B2, SNRPD3, EXOSC10, RIPK4, OLFM3, CFAP47, C19orf85, ITGAL, CD247, HCRTR1, SNAP23, PLA2G4B, RAMACL, CCNI2, SOCS3, ATP6V0E2, GRK7,
CDH26, SLC47A1, PTPRN2, HCK, CCDC17, ASIC4, ATP5MG, CDC37L1, HBG1, BTN1A1, EPHX4, TNFRSF13C, C17orf114, SLC14A2, HLF, CYP3A43, SPINK4, PCDHA6, SLC66A1, DNAI3, PLCH1, UBQLNL, FTH1, CD83, FCGBP,
RPA4, ERFE, TBX15, COL8A2, H1-1, CRAT, ERH, ZNF185, YJEFN3, TMEM88, SNAI2, SLC9C2, DDX47, SLC11A2, PSORS1C1, MPPED1, KLK5, CAPN3, FGF14, SLC25A34, EFCAB5, SFRP1, GSG1L, BCL2L10, AHCY,
TECTA, RGS7BP, ITK, TMSB15C, ZNF672, ANKDD1A, FBXO6, FES, CNTNAP3C, TTC22, MDGA1, ZNF25, CTU1, SRPX, NTNG2, EBF4, HSD17B3, SPMIP11, GALNTL6, TMLHE, ELFN2, DRICH1, VENTX, KLF4, PAG1,
KCNJ10, ASB18, GLT8D2, SFRP4, CLOCK, IL17D, ACSL5, CDKL5, GPX3, PDE6G, BBS12, GLO1, SLC9B1, KCNJ13, RASGRP4, VSTM2L, RGPD5, ASPA, ZNF304, PCDH12, SLC19A3, HCRTR2, KLHDC8A, KYNU, ZNF566,
LOC124900192, GOLGA8R, C3orf38, CD48, ZNF547, ZNF615, FKRP, ARSH, CCHCR1, SYPL1, MIEF2, SPDYE21, MAML1, UBE2L5, CDH12, IFT56, ATP2B2, BTLA, MPZL2, TMPRSS11F, AKAP5, C1QTNF7, SULT1A3, PEX11B, GABRB2,
TRPV2, EFNB1, SPMIP3, VMAC, WNT9A, SNX31, KCNJ2, BBS10, SLC4A9, CYP3A7, ZNF467, GABRA4, JSRP1, USP30, KIF2A, NT5E, ETV7, TUSC3, AFG2A, FOXB1, PABPC5, CD38, USP6, KCNJ8, TGM4,
SPOCD1, MPZ, NOTCH2NLA, RBM17, OTOGL, MBLAC1, TAPBPL, MIS18BP1, MYH7B, PF4, CATSPERE, GP2, LRCOL1, NRCAM, CLIC6, RSPH14, EPCAM, CSNK2A2, ZNF594, KASH5, ZBTB7C, IRF2BP1, FITM1, FAM216B, ZNF225,
CYGB, SMOX, SLC38A9, FBXW12, BTBD6, PCP4L1, C13orf46, NPIPB6, CLIC2, MAMSTR, ZC2HC1C, CYP27B1, GJD2, CRIP2, RSAD2, EDRF1, TBX10, RNF146, SRRM2, ASCL5, DPH1, GDF5, CHMP6, MAJIN, C11orf98,
SPMIP2, FAAH, COLQ, CYLC1, HSPB8, RAB7B, PHPT1, TCF24, RAG1, LRRC8C, TTLL11, ADAM32, H4C13, ADAM33, RASSF1, C21orf58, SLC25A35, SVEP1, FAM186B, EXTL2, MYH3, POF1B, FBXL22, AJM1, NOX1,
NPIPB9, FAM163A, OGFOD2, TMEM255B, PLA2G3, ZPBP, CAMKK2, LRRIQ3, CACNA1F, CCN5, CSPG5, INPP5D, PIWIL2, BTAF1, SLC35B4
